CPC001 PC3 24H-dy131-10.0
Homo sapiens, Enrichr library LINCS L1000 Chem Pert

Set type: genes differentially expressed after treatment with a drug or compound
Resource: https://clue.io/

Up-regulated or higher (14):
- ADH5 (alcohol dehydrogenase 5 (class III), chi polypeptide)
- CCHCR1 (coiled-coil alpha-helical rod protein 1)
- CDKN2A (cyclin dependent kinase inhibitor 2A)
- DNAI2 (dynein axonemal intermediate chain 2)
- DPYD (dihydropyrimidine dehydrogenase)
- EMC7 (ER membrane protein complex subunit 7)
- H2BC4 (H2B clustered histone 4)
- MARS1 (methionyl-tRNA synthetase 1)
- ODR4 (odr-4 GPCR localization factor homolog)
- P4HA2 (prolyl 4-hydroxylase subunit alpha 2)
- PHKB (phosphorylase kinase regulatory subunit beta)
- RAD50 (RAD50 double strand break repair protein)
- SMNDC1 (survival motor neuron domain containing 1)
- TAF1A (TATA-box binding protein associated factor, RNA polymerase I subunit A)

Down-regulated or lower (7):
LSR, PPIA, CLN5, AK2, ITIH4, PPFIBP2, FOXD2
